# TIMP3

Organism: Homo sapiens
Source: Harmonizome dataset LINCS L1000 CMAP CRISPR Knockout Consensus Signatures
Set type: gene perturbation
Association: gene-gene associations by differential expression of gene A following perturbation of gene B
Measurement: gene expression by L1000 assay

TIMP metallopeptidase inhibitor 3. This gene belongs to the TIMP gene family. The proteins encoded by this gene family are inhibitors of the matrix metalloproteinases, a group of peptidases involved in degradation of the extracellular matrix (ECM). Expression of this gene is induced in response to mitogenic stimulation and this netrin domain-containing protein is localized to the ECM. Mutations in this gene have been associated with the autosomal dominant disorder Sorsby's fundus dystrophy. [provided by RefSeq, Jul 2008] (NCBI Entrez Gene Database, 7078)

Increased expression (250):
RPS4Y1, EIF1AY, NMU, GNAS, KDM5D, TIMM22, PUF60, RPA3, CPVL, ARPP19, NUSAP1, LYZ, SELENOP, DCK, CCNA2, RNASE1, CD2, ALOX5, TPM4, NIPSNAP2, TRMT5, ARID4A, CD48, MAT2B, CHI3L1,
TMT1A, SEC23A, COPS4, PLA2G2A, TMEM14B, PTK2, CADM1, DCXR, SRP9, CYC1, HMGB2, EPHB2, MAD2L1, SDC2, COMMD10, RCN2, CRIP2, EVI2A, BIRC5, SLN, B3GNT1, POLE2, LMNB1, SAMSN1, GGH,
CD300A, ASPH, PRKRA, GNG10, UBE2E3, MAGT1, HADHA, CCR5, RDX, CRLF1, SELENOF, GEMIN2, HMGN2, THYN1, GLUL, TMEM165, CHCHD2, COQ8A, GLO1, APOC1, KIF20A, LMO3, AKR7A2, ACAT2, PSRC1,
ITGAE, SLC2A4RG, STMN1, S100B, CETN2, FCER1A, GSTM3, TIMM8B, MS4A6A, VSIG4, PRKAR2B, ATF1, KLHDC3, LCP1, SSBP2, FXYD1, INSIG1, LOX, MBD1, GFUS, ARHGEF12, H2AZ2, POLE3, SKP1, GCA,
COMMD8, OTULINL, YME1L1, SELL, KLRB1, EFEMP1, IFT46, SH3BGR, KIF1B, TMX1, NDUFB6, HINT1, PPP1CB, GFAP, NSL1, IGFLR1, TMEM50B, GSTO1, VTCN1, NPM3, ADSL, MRPL19, RAD21, TMED7, H2AX,
CDKN3, PTTG1, ZBTB18, SLC5A6, NELFCD, FAM171A1, VBP1, RSL24D1, AURKB, MT3, ASH2L, ATAD2, CYBRD1, GINS1, PLPBP, PPP3CB, NPY, RWDD2B, TRAM1, TMOD1, SPTSSA, FASN, SRPRA, PECR, CFI,
SCD, SORL1, RGS1, NUDT21, ATP5F1C, DFFB, ASF1A, AK4, APOBEC3G, LSM2, SEPHS1, C1orf174, CDCA4, HMGN1, CLEC7A, HDAC2, ADK, PIMREG, CSF2RB, SLC30A5, DOK5, IGFBP2, GIMAP5, DHFR, AQP4,
AKR7A3, TPX2, LTF, GAP43, COXFA4, SPCS3, GINS2, LRRC40, MRPL48, ADI1, GET1, DLGAP5, NTAQ1, PLK1, HSDL2, CLEC4A, SIVA1, LST1, IL16, POLB, SNRNP25, PPP2R3C, IFT52, KDELR2, ERGIC3,
TMEM223, AQP9, UAP1, CSRP3, FOXF1, AIF1, HAMP, MCM6, CAPZA2, RPS5, PEX2, NRGN, CCNB1, PKIA, MT1E, DMBT1, MED28, ANXA3, CAPZB, ASF1B, MS4A4A, DIRAS3, CHN2, RNASE6, NEK7,
NNAT, DEK, OIP5, CAAP1, SAR1B, DPYD, EPHA4, EXOSC9, ADORA2B, MDFIC, PCP4, LYVE1, SUMO3, TMEM168, SKIC8, PPT1, APEX1, LGALS13, PSMA2, USP1, SNRPD2, RACGAP1, KRT10, LAPTM4B, NUCKS1

Decreased expression (250):
IFI27, HSPA1A, XIC, MAP7, KRT14, S100P, ISG15, MX1, QPCT, CXCL1, SIK1, IFIT1, CDKN1A, HSPB8, IER5, AQP3, SCGB2A2, SERPINB2, EHD3, DUSP5, NEAT1, TNFAIP3, RND3, BMP2, KRT15,
OSR2, DDX3X, PDZK1IP1, IRS2, MVP, POLG2, MGLL, INAVA, TGFA, ECM1, CDH3, PARP12, ISG20, CXCL5, STC2, GADD45A, TFPI2, AZGP1, HERC6, IGFBP6, GOLGA8A, GALNT14, JMJD6, BTG1, IFI6,
TFF1, TICAM1, TAP1, GLOD4, RABEP2, OAS3, CCN2, COL4A1, AKAP12, HSPA2, RRAGC, EFNA1, DSP, ADM, WEE1, PPP1R15A, TUBB2A, MYO6, EIF6, HSPH1, LYPD3, SCGB2A1, GOLGA8H, ESR1, H2BC12,
KLF4, IL1B, CEACAM6, IFIT3, EGR1, FMO1, CRABP2, COL15A1, BAG3, PELI1, KLK11, FNDC3B, SULT1C2, SGK1, NT5E, PLK2, SPRR2B, HMGCS2, USP7, CST1, FOSB, STAT1, TFAP2C, BRD2, SCPEP1,
KANK1, HECA, INHBA, IFIH1, KRT16, SOX4, ROBO1, JAK1, AFF1, HEPH, SLC30A1, MED13, CDH1, SLC2A6, IGF2R, SCGB1D2, ADCY9, SERPINB4, LAMC2, TENT5A, MAST4, BEX1, SFRP1, CSRP2, KRT23,
CRISP3, MAP4K4, PERP, SPRR3, EPB41L3, ZDHHC11, H2BC5, MCM2, INPP4B, CEACAM5, KRAS, IRF9, ABCC5, DNAJB1, AMOTL2, ADIRF, ZC3H12A, CLCA2, GAPDH, CHAC1, FHL2, FABP4, INSR, BRD4, LAMP1,
SERINC5, GDF15, HOXC6, CDK5RAP3, GRN, SWAP70, KLK10, STK26, TNFRSF10B, MICAL1, MSMB, NPIPA1, HMOX1, S100A12, ADAMTS1, PRKD2, HSD17B2, HSPA4L, MAPK8IP3, SYNE3, PDGFRA, IFI44L, SPAG9, OLFML1, RBM47,
LGALS3BP, NOTCH2NLA, SMAD3, VLDLR, IGF2BP3, IGF1R, CYB5R2, GREM1, COL16A1, FBLN2, FILIP1L, CYBA, LAMA2, TUFT1, LRPAP1, PDZK1, FXYD3, TBX3, CRCT1, ADRB2, RHCG, FGF13, MMP3, COL1A1, HIP1R,
CTSA, TNFAIP2, MFAP5, CYP24A1, RET, AGR2, DNAJB2, FA2H, CXCL6, BAZ2A, CALCOCO2, POU2AF1, HSPA6, JMJD1C, PKD1P1, MYOF, RBPMS, MIR22HG, ACADVL, TRAF3IP2, MID1, PIEZO1, USP6NL, CNTN1, ZC3HAV1,
GPNMB, CTSL, LAMB1, CXCL8, TIPARP, ITSN2, AIM2, NBPF10, NID2, TCTA, SQSTM1, IRF7, ARHGEF3, SCUBE2, SEMA5A, PIM1, PLOD3, S100A11, VNN1, S100A14, ANKRD11, STC1, KLHL24, APOD, IFI44

Link: https://ncbi.nlm.nih.gov/gene/7078
